Silenced gene: RSU1
Species: Homo sapiens
Database: CM4AI KOLF21J CRISPRi Gene Perturbation Atlas, Harmonizome

Up-regulated genes (282):
SPINK14, RTL5, CPLX1, MOS, OR1R1, LRRC4, WFDC13, LAMB3, PABPC1L2B, UPK1A, TMEM100, SLC2A5, ANGPTL8, DLK1, WDR38, CAGE1, RPE65, DPEP2, MYOCOS, TPPP, OR56A3, CHRD, HDAC4, ADTRP, CCDC154,
LDB3, PRR4, ASPM, PLPP4, NFAM1, GPAM, KRTAP4-11, S100G, CATSPERZ, ALG2, MAMLD1, ACAN, CFAP276, OR51M1, BTNL9, OR2B6, DLL4, SOFU1, NUTM2D, RASA4B, MAG, NOTCH2NLB, CNR2, EIF2S3B, TAF7L,
C2orf66, RIOK3, DAO, SLC35F6, HSPB9, GPR149, KRTAP13-4, SYCE3, HES4, GATA5, ESX1, NGEF, PZP, CA6, PEX7, EIF3B, UBAC2, PCDHGA2, PSKH2, UST, MRPL14, KMO, LRRC15, PTGS2, CASP5,
ANXA10, GYS2, ZSCAN23, SPATA25, CCL3, PRTN3, LRTM3, FGF23, PPP1R3G, B4GALNT4, CD8A, PIWIL3, SECISBP2L, AMDHD1, SEC13, EYA4, TRIM42, CHRND, PROK2, ADGRF5, SLC22A10, C1orf162, TRPM5, TUBA4B, SLC44A2,
GJB5, STARD13, PXT1, PNLDC1, SPSB3, JUND, LILRA6, MRPL42, CCDC198, IFNE, CTDP1, EPO, VWA3A, MIP, OR2T8, TAL2, TCP11, TXNDC8, IL36R, SLX1B, OTOR, TBC1D3L, LDHAL6B, PDZD9, DYDC1,
FRK, NIBAN3, TRIM75, KLK7, SLC22A6, CXCR6, B4GALNT2, ARHGEF17, WWOX, PAGE4, SULT1A4, SLC43A2, NFE2, CTXN3, ZNF559, ERP29, MAPK11, SLC52A1, C8orf74, NAPEPLD, LHFPL7, ACE2, NCDN, VAV1, SLC6A3,
CCDC171, SPAG8, PDYN, POTEI, OAT, SIX6, C6, TRPV3, HLTF, ZBTB17, CYP27B1, TMPRSS11F, SCN3A, PTH1R, NR0B1, LRRC24, PTPN22, CYP2A6, NT5C3A, PDCD6IP, TSSK1B, FER1L6, VCX, CRHBP, NANOGP8,
ZBTB10, VWDE, TESMIN, TEX35, ITGA2, AIRE, SLA, ORC6, NRGN, CHCT1, C11orf86, FCMR, TEX12, SLC45A3, TMEM208, SCRT1, SLC3A2, TAGAP, S100A2, SLC18A2, H4C11, KCNA2, OAS3, GABRA6, MAGEA2,
UMOD, UGT2A1, CD70, ERVW-1, GLRX3, HJURP, GOLGA6C, OR7A17, LOC114841035, LRRC4C, APOBEC1, AGR2, TSPAN18, ODAPH, IGF2, IL26, PEX2, NFIB, MLN, ABLIM1, MMP3, ZNF467, USP25, EBLN1, TPPP2,
SLC25A45, MSC, HK3, STOML3, DNAAF6, BHLHA15, PIGU, EPHB2, LCN9, SYTL4, SKOR2, EGR2, HCLS1, TLE6, MYO1A, PRRT1, TNNI2, EPHA7, ARL13A, SSX3, PLCB2, IRAG2, SLC25A31, RSPO3, ERAS,
KREMEN1, EFCC1, NAPSA, TCN1, LGALS7B, KRT15, PAX8, THEMIS, AMER2, CHRNB3, GPR34, FOXA2, CLDN14, TUBB1, SART3, EIF3K, VPS37D, NKIRAS2, C19orf67, PIP4P2, SMIM45, OTUB1, CYSRT1, ITGAE, DERPC,
RPL3L, VTN, MAP1LC3C, RIPK2, OR51B5, MTHFD1L, ANXA1
